Organism: Homo sapiens
Source: Harmonizome dataset DeepCoverMOA Drug Mechanisms of Action
Set type: drug perturbation
Association: gene-small molecule associations by differential expression of gene following small molecule perturbation
Measurement: protein expression by mass spectrometry

High expression (99):
C4BPA HMOX1 PLEKHB2 CLK1 OASL DDX60 CLK4 TIGD1 SQSTM1 TSPAN3 F5 HMGCR NCOA4 NR4A1 ABHD2 TOR1AIP2 FBXO44 ABHD4 LZTS1 CCDC158 XBP1 MAP2 SRXN1 AEN TNFSF9
SLC49A4 PTBP2 GEM JUN ARG2 NAV3 TACSTD2 ITPRIPL2 TTC17 FGFBP1 IRAK2 BAG3 NBR1 NR4A2 SERPINE1 CYP4F11 TRIB1 EID2 RNF115 FBXW8 TRAF3 ZSWIM1 RELB SLC35B1 CREBZF
PLPP3 STC2 KLHL21 GRAMD2B CC2D2A CPA4 APOL2 NFE2L2 NDFIP1 RIGI LAMC2 FGD6 FNBP4 IQCB1 HIVEP1 CLDN3 MAGEF1 RNF26 LAPTM4A FBXW7 RAB40C APOB TAX1BP1 PREX1 LAMB3
LYPD3 MYO15A TRIML2 ZSCAN25 KICS2 CYP51A1 SQLE SAYSD1 UBQLN2 VIM FOSL1 LPIN1 ZBED8 FOSB ATF3 CRIM1 MSMO1 ADM ZFP36 BRF2 IFIT3 CD63 PLA2G6 APOE

Low expression (100):
MYL3, SON, ARL6IP4, EPN3, LRRC45, SFSWAP, PRIMPOL, KIF20B, SEMA3F, TNFRSF6B, DDX46, SIX5, ZKSCAN2, CILK1, CUL9, ANTKMT, FURIN, BAIAP2, NADK, SP140, FBXW5, SLCO4A1, POF1B, ODF2L, FBXL6,
SYTL1, BCL2L12, MUTYH, PCNX3, RMDN3, KRTCAP3, RSRC1, CDCA3, TEDC2, SLC1A1, SORT1, MYRF, ZC3HAV1, SLC6A9, BCLAF1, PKN3, TEX30, MT2A, TMEM129, PKMYT1, SRRM2, RASAL1, ZNF483, TONSL, TRPT1,
TMEM248, CCDC34, ATP2A1, NAT14, GRID1, MAP3K6, EGFL7, ZNF280D, MRM1, ACD, OBSL1, CYBC1, OSBPL7, PDSS1, UNC13D, MLXIPL, PLXNA3, RETSAT, NEIL1, PEDS1, USP53, DGKQ, KSR2, WDR24, TTC31,
AXL, NAGS, TIMM10B, ARHGEF40, SSNA1, RMDN2, RPL22L1, YDJC, GAS2L1, CLCN5, EFCAB14, AP5B1, XYLT2, GALT, MRC2, GLI4, SLC38A10, TRIM65, SLX4, CCDC14, GPSM1, ARRDC1, ARHGEF19, NR2C2AP, CELSR3

Gene set: Alectinib
Link: https://pubchem.ncbi.nlm.nih.gov/compound/49806720
